Set: Tl1A Central Group Colitis GSE120723 1
Species: Mus musculus
Database: Enrichr library RNAseq Automatic GEO Signatures Mouse
Study: GSE120723
Set type: genes differentially expressed between conditions of a GEO RNA-seq study

Up-regulated or higher (250):
Tubb6, Pglyrp2, Nfkbie, Mrpl38, Pfkfb3, Mfhas1, Ikbke, Klf6, Zeb2, Ccl22, Tmtc2, Fdps, Il27ra, Tnfaip3, Tank, Hsp90b1, Susd2, Fam167a, Dennd4a, Bcl2l1, S100a11, Nup62, Furin, Extl1, Synj2,
Ptp4a2, Tmem176a, Batf, Icam1, Niban1, Glipr2, Ehd1, Tgm2, Adam8, Myo1g, Mvp, Lcp1, Rac2, Slc4a2, Rhoc, Mettl1, Idi1, Hmgcs1, Il2rg, Mbp, Tnfsf8, Cd47, Dennd5a, Pcx, Timp2,
Cyfip1, Cxcl16, Lilrb4a, Pcyt1a, Stx11, Mapkapk3, Slc4a7, Sqle, Npnt, Canx, Cdk6, Med11, Ncr1, Nupr1, Bhlhe40, Anxa5, Eno1, C9orf72, Ldha, Plxnd1, Pik3r5, Mpc1, Ccdc184, Ctsz, Adap1,
Cd83, Birc3, Cryaa, Ldlr, Gda, Fyb1, Gpr183, Nme2, Gm6445, Cx3cl1, Relb, Ktn1, Marcksl1, Cstb, Actb, Stx6, Tubb5, Sting1, Ip6k3, Sema6d, Anxa4, Plscr1, Ccnd2, Il2ra, Il2rb,
Cd82, Crtam, Pnpla2, Tnfrsf9, Sec61b, Mgll, Hspa8, Tmem150c, Dennd3, Clic4, Ado, Surf4, Ier3, Cish, Hsp90ab1, Plat, Flna, Plekhb2, Il22, Adam17, Chst15, Avil, Hspa5, Traf1, Jak2,
Psmb7, Grap, Slc2a6, Kctd11, Axl, Tspo, Lsp1, Emp3, Cxcl3, Actn1, Stip1, Ccdc88a, Psme2, Itgb3, Casp3, Il1r2, Aif1l, Papss2, Cxcl10, Ccl17, Nfkb1, Il22b, Tff1, Serpina3g, Wdr1,
Fosl2, Tapbpl, Slc5a3, P4ha2, Aebp2, Gbp4, Idi1-ps1, Tnfsf11, Pcdhgc3, Basp1, Rptor, Rcl1, Pdgfb, Cdc42ep2, Actg1, Nfe2l1, Stab1, Fnbp1, Mettl2, Lilrb4b, Csf2, Slco3a1, Lta, Cd74, Septin11,
Tlk2, Lad1, Uap1, Cyp51, Anxa2, Stt3b, Trex1, Srgn, Capg, Gapdh, Tnfsf9, Apex1, Txnrd1, Tpm3, M6pr, Irf5, Zbtb46, Phldb1, Pex16, Bmp2k, Ppm1k, Cflar, Cd274, Gadd45b, Thy1,
Bcl2a1b, Tmem176b, Cdc37, Cxcr4, Ncf4, Abcc1, Gramd1b, Hmgcr, Cxcl2, Msmo1, Pnkd, Ccl5, Nek6, Myl12a, Cd40, Blk, H2-Aa, Icosl, Cyba, Plb1, Tnip1, H2-Eb1, Pdia6, Klrg1, Gzmc,
Tuba1a, Stat5a, Slc37a2, Apol7b, Ppp1cb, Cd44, Sash3, Uhrf1, Cd69, Tagap, Cd244a, Egr2, Tnfsf4, Elp5, Pim1, Edem1, Tnip3, Ahnak, S100a10, Sec61a1, Meox1, Pdgfa, Slc15a3, H2-Q7, Nfkb2

Down-regulated or lower (250):
Il1r1, Cd7, Srr, Mfsd6, Smpdl3a, Agtrap, Klrb1b, Anxa1, Ss18, Tcf7, St8sia4, Clint1, Tnfrsf21, Plekhf1, Cbx6, Qpct, Gba2, Madd, Adcy7, Ldhd, Mapre2, Paqr7, Clasp2, Rcbtb2, Padi2,
Evi2a, Inpp5b, Ssh2, Ptpn22, Entrep3, Hbp1, Tmem71, Pdcd4, Adgre5, Golm1, Rab19, Septin1, Kit, Emp1, Ms4a6b, Ifi209, Dkkl1, Lgals3, P2ry10, Crot, Lpar6, Anxa11, Cd84, Fcer1g, Pdgfrb,
Lgals9, Entrep2, Sspo, Cers4, Cpn1, Abi3, Abhd15, Slc25a45, Lyrm9, Ccpg1, Mturn, Gimap6, Osgin1, Trbc2, Ccdc125, Phactr4, Cep164, Tgm3, Cpt1a, Prnp, Prpsap1, Inpp5d, Gvin-ps6, Tspan14, Egln3,
Rgs2, Cnr2, Grcc10, Tiam1, Lbr, Fxyd5, Abhd4, Rorc, Gimap7, Rhoh, Card6, Znrf1, Impg1, Rnf122, Sptssa, Eps8, Nt5e, Jmjd1c, Jaml, Tox, Tcf4, Osbpl5, Prkacb, Zfp36, Ptprc,
Ptpn6, Ikzf2, Xkrx, Chad, Cd4, Ggt5, Klrk1, Dsg2, Smpd5, Acaa2, Mllt3, Hlcs, Stom, Hdac9, Sgsh, Arhgap45, Cysltr1, Ipcef1, Ttc28, Arhgap15, Prkd3, Grn, Thsd7b, Syne3, Zfp652,
Adamts15, Ptk2b, Cmc2, Ppcdc, 9930111J21Rik2, Sat1, Gpnmb, Prkag2, Itgb7, Tcp11l2, Ldhb, Tacstd2, Cd1d1, Mcoln2, Gja1, Lpxn, Evi2b, Pik3cg, Slfn2, Mef2c, Lck, Selenop, Dkk3, Dpep2, Man2a2,
Dennd4c, Mmgt2, Exoc3, 9930111J21Rik1, Myo1f, Gpr171, Dnase2a, Ablim1, Ecm1, Adgrg5, Zfp862-ps, Rapgef6, Ctsa, Frat1, Il18r1, Traf3ip3, Ublcp1, Srpk1, Serpinb1a, Eef2k, Rasa3, Spry2, Tiparp, Kcnc1, Acp3,
Serpinb8, Epsti1, Pdcd1, Cd160, Ighm, Itm2b, Cyp4f16, Rgs10, Tnfrsf26, Klhl6, Satb1, Nfam1, Nfatc1, Aqp3, Snx5, Oxct1, Inpp5k, Tspan32, Trp53inp1, Capn3, Vipr2, Specc1, Eeig1, Nfatc2, Gvin4,
Sdc1, Rhod, Card11, Entpd5, Klrb1, Ppm1h, Itk, Abcg1, Cd38, Mbnl1, Il7r, Cd200r1, Ca2, Hadh, Cd53, Prss12, Cxcr3, Rassf2, Dtd1, Fhl2, Trf, Gadd45a, Pcmtd2, Frrs1, Fuca2,
Fli1, Tmem229b, Xdh, Dtx4, Prcp, Sla2, Cd14, Rbm47, Kcnk1, Serinc3, Itpr2, Faah, Pnpla7, Smg6, Sptbn1, S100a6, Sh2d3c, Bcl6, Sh3kbp1, Evl, Dennd1c, Slc6a7, Trbc1, Lingo4, Grb10
